Organism: Homo sapiens
Source: Harmonizome dataset LINCS L1000 CMAP Signatures of Differentially Expressed Genes for Small Molecules
Set type: small molecule perturbation
Association: gene-small molecule associations by differential expression of gene following small molecule perturbation
Measurement: gene expression by L1000 assay

Increased expression (102):
- 1060P11.3
- ABHD4 (abhydrolase domain containing 4, N-acyl phospholipase B)
- ADAMTS1 (ADAM metallopeptidase with thrombospondin type 1 motif 1)
- ADM (adrenomedullin)
- ALDOC (aldolase, fructose-bisphosphate C)
- ARHGEF2 (Rho/Rac guanine nucleotide exchange factor 2)
- ATF3 (activating transcription factor 3)
- BCL6 (BCL6 transcription repressor)
- BHLHE40 (basic helix-loop-helix family member e40)
- BNIP3 (BCL2 interacting protein 3)
- BNIP3L (BCL2 interacting protein 3 like)
- BTG1 (BTG anti-proliferation factor 1)
- BTG2 (BTG anti-proliferation factor 2)
- CAVIN1 (caveolae associated protein 1)
- CCNE2 (cyclin E2)
- CD55 (CD55 molecule (Cromer blood group))
- CD9 (CD9 molecule)
- CDKN1A (cyclin dependent kinase inhibitor 1A)
- CEACAM6 (CEA cell adhesion molecule 6)
- CHAC1 (ChaC glutathione specific gamma-glutamylcyclotransferase 1)
- CHIC2 (cysteine rich hydrophobic domain 2)
- CNPY3 (canopy FGF signaling regulator 3)
- COL6A2 (collagen type VI alpha 2 chain)
- COMP (cartilage oligomeric matrix protein)
- COXFA4L2 (cytochrome c oxidase hypoxia associated subunit FA4L2)
- DDIT4 (DNA damage inducible transcript 4)
- DEPP1 (DEPP autophagy regulator 1)
- DPYSL3 (dihydropyrimidinase like 3)
- DUOX2 (dual oxidase 2)
- EGR1 (early growth response 1)
- ENO1 (enolase 1)
- ENO2 (enolase 2)
- F2RL1 (F2R like trypsin receptor 1)
- FOSL1 (FOS like 1, AP-1 transcription factor subunit)
- GARRE1 (granule associated Rac and RHOG effector 1)
- GBE1 (1,4-alpha-glucan branching enzyme 1)
- GEM (GTP binding protein overexpressed in skeletal muscle)
- GLRX (glutaredoxin)
- GRB10 (growth factor receptor bound protein 10)
- GTPBP2 (GTP binding protein 2)
- HILPDA (hypoxia inducible lipid droplet associated)
- HK2 (hexokinase 2)
- HMOX1 (heme oxygenase 1)
- HSPA13 (heat shock protein family A (Hsp70) member 13)
- INSIG2 (insulin induced gene 2)
- KDM3A (lysine demethylase 3A)
- KDM7A (lysine demethylase 7A)
- KLF4 (KLF transcription factor 4)
- KLF6 (KLF transcription factor 6)
- LOX (lysyl oxidase)
- MAFF (MAF bZIP transcription factor F)
- MAOA (monoamine oxidase A)
- MAP1B (microtubule associated protein 1B)
- MAP7 (microtubule associated protein 7)
- MLF1 (myeloid leukemia factor 1)
- MT1E (metallothionein 1E)
- MT1F (metallothionein 1F)
- MT1G (metallothionein 1G)
- MT1H (metallothionein 1H)
- MT1HL1 (metallothionein 1H like 1)
- MT1M (metallothionein 1M)
- MT1X (metallothionein 1X)
- MXI1 (MAX interactor 1, dimerization protein)
- NDRG1 (N-myc downstream regulated 1)
- NEBL (nebulette)
- NR4A1 (nuclear receptor subfamily 4 group A member 1)
- NUPR1 (nuclear protein 1, transcriptional regulator)
- P4HA1 (prolyl 4-hydroxylase subunit alpha 1)
- P4HA2 (prolyl 4-hydroxylase subunit alpha 2)
- PCSK1 (proprotein convertase subtilisin/kexin type 1)
- PFKP (phosphofructokinase, platelet)
- PLCB4 (phospholipase C beta 4)
- PLEKHJ1 (pleckstrin homology domain containing J1)
- PLOD2 (procollagen-lysine,2-oxoglutarate 5-dioxygenase 2)
- PMP22 (peripheral myelin protein 22)
- PPP1R3C (protein phosphatase 1 regulatory subunit 3C)
- PRR7 (proline rich 7, synaptic)
- PSD3 (pleckstrin and Sec7 domain containing 3)
- PSPH (phosphoserine phosphatase)
- RNMT (RNA guanine-7 methyltransferase)
- SCD (stearoyl-CoA desaturase)
- SCGB2A2 (secretoglobin family 2A member 2)
- SEL1L3 (SEL1L family member 3)
- SERPINE1 (serpin family E member 1)
- SERPINE2 (serpin family E member 2)
- SKAP2 (src kinase associated phosphoprotein 2)
- SLC16A3 (solute carrier family 16 member 3)
- SLC2A3 (solute carrier family 2 member 3)
- SLC6A8 (solute carrier family 6 member 8)
- SLC7A11 (solute carrier family 7 member 11)
- SPAG4 (sperm associated antigen 4)
- STC1 (stanniocalcin 1)
- TCEAL9 (transcription elongation factor A like 9)
- TCF4 (transcription factor 4)
- TCL1A (TCL1 family AKT coactivator A)
- TMEM45A (transmembrane protein 45A)
- TNFAIP6 (TNF alpha induced protein 6)
- TRD (T cell receptor delta locus)
- UAP1 (UDP-N-acetylglucosamine pyrophosphorylase 1)
- VEGFA (vascular endothelial growth factor A)
- YBX3 (Y-box binding protein 3)
- ZFP36 (ZFP36 zinc finger CCCH-type)

Decreased expression (55):
NR2F2, CLDN10, HSPA8, BASP1, IFI44L, CD24, TNFRSF25, RARRES1, AURKA, FLRT3, KIF20A, CHMP4A, SPON1, ZNF586, EFNB2, IFI44, CALB1, IFI6, NR2F1, DLGAP5, ENPP2, PSMD10, NELL2, LGR5, PLK1,
ISG15, CCNF, TIMM9, ADGRA2, PTN, MAF, AMIGO2, FOLR1, FLRT2, SLPI, CDKN3, PTGER2, MXRA5, AGR2, GDPD5, MAN1C1, VRK1, GJA1, CDH6, DACH1, MID1, LGALS3, FRZB, SLC16A7, CDC20,
DMD, IFIT1, DEPTOR, MDK, AHR

Gene list: BRD-K95138506_-666_HEPG2_6.0_h_10.0_um
